PPP1R3E
Homo sapiens, CM4AI KOLF21J CRISPRi Gene Perturbation Atlas, Harmonizome

Up-regulated genes (258):
ABCA10, ABHD15, ACACA, ACOT7, ADAM21, ALG1L2, AMIGO1, AOC1, AP4S1, APOBEC1, APOC2, APOC3, AQP3, ARC, ARHGEF15, ASCL5, ASTL, ATOH8, ATP13A4, AZI2, B4GALNT1, BEAN1, BNIPL, BTNL2, BTNL9,
CACNG2, CASP4, CCR9, CD160, CD248, CD96, CDH22, CDH9, CDKN2AIP, CDR2L, CEBPA, CFAP99, CFP, CHAD, CHST15, CIT, CLEC3A, CNTF, CNTNAP4, COA8, COL5A3, COL6A5, COQ7, CPLX1, CPOX,
CREBL2, CREG2, CRX, CYP26A1, DACT2, DCLK1, DDOST, DHRS2, DIABLO, DIO2, DLEC1, DMP1, DNAH12, DNAJB11, DNTTIP2, DRC12, DRD3, EFCAB12, ELAVL4, ELOA2, EPOR, ESYT3, ETNPPL, EVPL, FAM110D,
FAM131C, FAM3D, FBXO40, FGF8, FMO1, FMO3, FOXD1, GATA1, GCLC, GDF11, GDF9, GFI1B, GGTA1, GHRHR, GJB5, GLIPR1L2, GLYATL3, GNAT3, GOLGA6A, GOLGA8M, GOLGA8R, GPR151, GPX2, GRB10, GRIA2,
H2BW2, HAMP, HES7, HHLA2, HMGB4, HPR, HS6ST2, HSF5, HSH2D, IL19, IL33, IL7, IMPA2, IMPG2, INHBC, INTS3, IRX1, ITK, IWS1, KCNE2, KCNK7, KCNMB1, KIF23, KRTDAP, LAMP5,
LIMS1, LOC124900192, LOC124904542, LORICRIN, LRRFIP1, LST1, LTB4R2, LYPLA1, MAGED4, MAP3K7CL, MAP7D2, MCAT, MDFIC2, MEIG1, MID2, MIXL1, MRTFA, MSLN, MT1M, MYF6, MYOT, NACA2, NBPF8, NEDD1, NPPC,
NSG2, NWD1, OSTN, OVGP1, OXGR1, P2RX3, P2RX5, PCDHAC1, PCDHB4, PDK3, PLA1A, PLA2G5, PLIN4, PMAIP1, POF1B, POLR2J2, PPEF2, PRAP1, PREP, PRICKLE4, PROB1, PRR15L, PSMA5, PTAFR, PYGM,
PYHIN1, RAB27B, REM2, REP15, RFC5, RFPL2, RIPPLY2, RLN2, RNF121, RNF17, RNF227, RSPH10B2, RTL9, RUNX1T1, RYBP, S100A14, S1PR5, SAA1, SAV1, SBK2, SCGB3A1, SCN2B, SCN3A, SCN9A, SCNN1D,
SFTPB, SGPP2, SHISA3, SIGLEC15, SIM2, SLC1A1, SLC22A24, SLC26A9, SLC35G5, SOAT1, SORBS3, SPACA1, SPDYE6, SPEF1, SPINT3, SPINT4, SPRYD4, STAB1, STARD6, STAT1, STOML1, STON1, SUSD2, TAPBPL, TAS2R3,
TBC1D10C, TCF24, TGFBI, TLCD1, TMEM191B, TMEM217, TMPRSS12, TMSB15C, TNFAIP3, TNFRSF11B, TNFRSF19, TNR, TP53I13, TRPC4, TRPM1, TRPM2, TSPAN16, TTLL8, TUSC1, UBOX5, UNC45B, UPB1, UTS2R, VCAN, VPREB3,
WNT3, ZAR1L, ZCCHC24, ZNF296, ZNF428, ZNF436, ZNF654, ZNRF4
